Organism: Homo sapiens
Source: Enrichr library RummaGEO DrugPerturbations 2025
Set type: genes differentially expressed after treatment with a drug or compound
Resource: https://rummageo.com/

Up-regulated or higher (1465):
AAGAB, AARS1, AARSD1, ABAT, ABCA5, ABCB1, ABCC4, ABCD2, ABRACL, ABTB3, ACACA, ACADM, ACBD3, ACKR4, ACLY, ACSL3, ACSL4, ACTR1A, ACTR2, ACTR3, ACYP1, ADAM19, ADAM22, ADAMTS6, ADGRB2,
ADGRL1, AFF2, AGA, AGO4, AHCY, AICDA, AIDA, AK1, AK5, AK6, AKR1B1, ALCAM, ALDH2, ALDH4A1, ALMS1, ALOX5AP, ALYREF, AMMECR1, ANGPTL1, ANK2, ANKLE2, ANKRD44, ANKRD6, ANLN, ANP32E,
ANXA2, ANXA7, AP1B1, AP1S2, AP3M1, AP5M1, APBB2, APCDD1, API5, APOLD1, APPL1, ARAP2, ARB2A, ARFGEF2, ARHGAP15, ARHGEF11, ARHGEF35, ARIH2, ARL14EP, ARL6IP6, ARPC5, ARRDC3, ARTN, AS3MT, ASCC1,
ASCC3, ASF1B, ASNS, ASPH, ASPM, ASS1, ASTN1, ATAD2, ATAD5, ATG3, ATG4C, ATP23, ATP2B1, ATP2C1, ATP5F1A, ATP5PF, ATP6V1A, ATP6V1C1, ATP6V1D, AURKA, AURKB, AZIN1, B3GLCT, BACH2, BAZ1B,
BCAS3, BCDIN3D, BCL2L11, BCL6, BDH1, BICDL1, BIN2, BIRC5, BLK, BLM, BMAL2, BMF, BMP3, BMP8B, BMS1, BNIP2, BRCA1, BRCA2, BRD7, BRI3BP, BRIP1, BTBD3, BTBD6, BTLA, BUB1,
BUB1B, BUB3, BZW1, C11orf21, C14orf132, C14orf93, C16orf54, C1GALT1, C3orf52, C4orf46, C5, C5orf34, C9orf40, CA5B, CABLES2, CALCB, CAND1, CAPZB, CARD16, CARMIL1, CASP1, CASP4, CASP8AP2, CBFB, CBR4,
CBX1, CCAR1, CCDC15, CCDC150, CCDC167, CCDC171, CCDC18, CCDC186, CCDC34, CCDC50, CCDC69, CCDC71L, CCDC91, CCL3, CCL3L1, CCL4L2, CCNA2, CCNB1, CCND3, CCNE1, CCNE2, CCNG2, CCR7, CD180, CD19,
CD1E, CD22, CD244, CD2AP, CD38, CD3E, CD59, CD79B, CD9, CD96, CDC20, CDC25A, CDC25C, CDC27, CDC42EP3, CDC42SE1, CDC45, CDC6, CDC7, CDCA5, CDCA7, CDCA7L, CDH17, CDHR3, CDIN1,
CDK1, CDK14, CDK2, CDK2AP1, CDK4, CDK5R1, CDK5RAP1, CDKN2A, CDKN3, CEMIP2, CENPE, CENPF, CENPH, CENPI, CENPL, CENPM, CENPN, CENPO, CENPP, CENPU, CEP128, CEP135, CEP152, CEP295, CEP41,
CEP55, CEP57, CEP78, CEP85, CERS6, CGGBP1, CGNL1, CHAC1, CHAF1A, CHAF1B, CHAMP1, CHCHD3, CHEK1, CHEK2, CHI3L2, CHIC1, CHMP2B, CHODL, CHORDC1, CHRAC1, CHUK, CIP2A, CIPC, CISD2, CKAP2,
CLASP2, CLCN4, CLCN5, CLEC16A, CLEC17A, CLEC4A, CLIC4, CLINT1, CLNS1A, CLSPN, CMPK1, CMTM7, CNOT10, CNOT2, CNOT9, CNRIP1, CNTLN, CNTRL, COA7, COQ2, COX15, COX4I1, COX5A, COX6C, CPAP,
CPOX, CPQ, CPSF2, CPSF3, CPSF7, CPT1A, CR1, CRADD, CREBL2, CRLF3, CRMP1, CS, CSNK1G3, CSRP1, CTCF, CTNNBL1, CTSZ, CUL1, CYB5B, CYB5R4, CYBB, CYCS, CYFIP2, CYP4V2, CYREN,
DAPP1, DAXX, DBF4, DBI, DBNL, DCK, DCLRE1C, DCUN1D1, DDIAS, DDIT4L, DDX11, DDX39A, DDX46, DDX60, DEK, DENND2D, DENND5B, DENND6A, DEPDC1B, DESI2, DGCR8, DGKA, DHFR, DHTKD1, DHX15,
DHX8, DHX9, DIAPH2, DIAPH3, DIRAS1, DLGAP3, DLGAP5, DLX2, DMAC1, DNA2, DNAAF3, DNAH6, DNAJC5B, DNAJC9, DNMT1, DNMT3B, DOCK10, DOCK11, DOCK2, DOCK8, DOK7, DONSON, DPEP2, DPF3, DPY19L1,
DPYD, DSCC1, DSN1, DTL, DTWD2, DUT, DYM, DYNC2H1, DYNLT2B, DYRK2, DZIP3, E2F1, E2F2, E2F3, E2F7, E2F8, EBF1, ECHDC1, ECPAS, ECT2, EDEM1, EDRF1, EEPD1, EFCAB5, EFNB2,
EGR2, EIF2AK3, EIF2AK4, EIF2S3, EIF3L, EIF4E3, EIF4G3, ELL2, ELL3, ELOVL5, ELOVL6, EMB, EME1, EML4, EML6, ENC1, ENDOD1, ENOPH1, ENOX2, ENSA, ENTPD7, EOGT, EPB41, EPDR1, EPS15,
ERAP1, ERBIN, ERCC6L, ERGIC1, ERI2, ERI3, ERP29, ESCO2, ESD, ETS1, EXO1, EXOC4, EXOC5, EXOSC10, EXOSC9, EYA3, EZH2, F13A1, FAABTP, FABP5, FADS2, FAF1, FAIM, FAM107B, FAM110C,
FAM111A, FAM111B, FAM120C, FAM167A, FAM194C, FAM3C, FAM50A, FAM76B, FAM81A, FANCA, FANCB, FANCC, FANCD2, FANCE, FANCG, FANCI, FAR1, FARS2, FBN1, FBXL17, FBXL18, FBXO25, FBXO4, FBXO5, FBXW8,
FCGBP, FCGR2B, FCHO2, FCRL1, FCRL4, FCRL5, FCRLA, FCRLB, FDPS, FEN1, FIGNL1, FIRRM, FKBP15, FKBP3, FLT1, FRMD4B, FRMD6, FRY, FUBP1, FUT7, FUT8, FXYD7, FYN, FZD6, GABARAP,
GABARAPL1, GABPA, GABPB2, GABRR3, GALNT1, GALNT12, GALNT3, GALNT8, GAPT, GARS1, GART, GCH1, GCNT1, GCSAM, GDAP1, GDNF, GEN1, GGH, GINS1, GINS2, GINS3, GINS4, GJB2, GLCCI1, GLDC,
GLRX, GLRX2, GLUL, GLYATL2, GM2A, GMCL1, GMNN, GMPS, GNAI1, GNAS, GNAZ, GNE, GNLY, GOLM2, GOLT1A, GON7, GPA33, GPD2, GPM6A, GPR18, GPRIN1, GRAMD1C, GRK3, GSTCD, GSTK1,
GSTZ1, GTF2A2, GTF2H2C, GTF2I, GTPBP8, GUSB, GXYLT1, GZMA, H2AC21, H2AC4, H2AZ1, H2AZ2, H2BC14, H2BC3, H2BC4, H2BC9, H3C7, H4C15, HACD2, HADH, HADHA, HASPIN, HAT1, HBS1L, HDAC1,
HDAC9, HDGFL3, HDHD2, HELLS, HERC5, HEXB, HHIP, HIF1A, HIP1R, HIVEP3, HJURP, HLCS, HMCES, HMGA1, HMGA2, HMGB1, HMGB2, HMGB3, HMGCS1, HMGN1, HMGN2, HMGN3, HMGXB4, HMMR, HMX2,
HMX3, HNRNPA1, HNRNPA2B1, HNRNPA3, HNRNPAB, HNRNPD, HNRNPDL, HNRNPF, HNRNPH1, HNRNPK, HNRNPL, HNRNPR, HP1BP3, HRAS, HRH2, HRK, HSD17B10, HSD17B12, HSD17B4, HSPA9, HTR3A, HVCN1, HYCC1, IARS1, IBTK,
ICA1, ICAM2, ICMT, IDE, IFI16, IFNLR1, IFT25, IFT56, IFT80, IKZF3, IL21R, IL4R, IL6ST, IL9R, ILDR2, INTS10, INTS7, IPCEF1, IPMK, IPO5, IPO9, IQGAP1, IRAG2, IRF8, ITFG1,
ITGAL, ITGB1, ITGB1BP1, ITPR3, ITSN2, IVNS1ABP, IWS1, JAK3, JAKMIP1, JAKMIP2, JAM2, JAZF1, JCHAIN, KAT2B, KBTBD8, KCNA3, KCNG1, KCNH8, KCNK10, KCNMA1, KCNMB4, KCNN3, KCNQ5, KDM1B, KHDRBS2,
KIF11, KIF13A, KIF14, KIF15, KIF16B, KIF18A, KIF20B, KIF22, KIF2A, KIF3A, KIF4A, KIF5B, KIFC1, KLF2, KLF9, KLHL14, KLHL42, KLHL5, KLLN, KLRB1, KMO, KMT5A, KNL1, KNTC1, KPNA2,
KPNB1, L3MBTL3, L3MBTL4, LAMA4, LAMP5, LANCL1, LARGE1, LBR, LCLAT1, LDHB, LDLR, LDLRAD4, LGALS12, LGALS8, LGR5, LIG4, LIN52, LIN54, LIN9, LMBRD2, LMNB1, LMO4, LONP1, LPGAT1, LRBA,
LRP11, LRP8, LRPPRC, LRRC28, LRRC58, LRRC8D, LRRCC1, LRRK2, LSM14A, LSM3, LSM5, LSM6, LSM8, LY75-CD302, LY86, LY9, LYST, MACC1, MACIR, MACROD2, MAD2L1, MAGED1, MAGEF1, MAGEH1, MAGOHB,
MAP3K1, MAP3K7, MAP3K9, MAP7, MAPK13, MAPK9, MAPKAP1, MARCHF9, MARS1, MASTL, MBNL1, MBNL3, MBOAT2, MCCC1, MCF2L2, MCM10, MCM3, MCM4, MCM5, MCM6, MCM7, MCM8, MCUB, MCUR1, MDM2,
MEGF11, MELK, MEMO1, METAP1, METAP1D, METAP2, MFGE8, MFSD11, MFSD6, MGA, MGAT5, MICOS10, MIOS, MIS12, MIS18BP1, MLH1, MLPH, MMD, MMP12, MMP16, MMS22L, MMUT, MND1, MNS1, MOB1A,
MOB3B, MOV10, MOXD1, MPC1, MPC2, MPHOSPH9, MPP3, MPZ, MRPL37, MRPL42, MRPS27, MS4A1, MS4A14, MS4A7, MSANTD3, MSH2, MSH6, MTA3, MTAP, MTBP, MTCH2, MTHFD1, MTHFD1L, MTHFD2, MTMR6,
MTOR, MTPN, MUSK, MUTYH, MYB, MYBL1, MYBL2, MYBPC2, MYO1E, N4BP2, NAA50, NAB1, NABP2, NASP, NAXD, NBAS, NBDY, NBEA, NBR1, NCAPD3, NCAPG, NCAPG2, NCAPH, NCBP1, NCOA1,
NCOA7, NDC1, NDC80, NDUFAB1, NDUFS1, NEK2, NELFCD, NELL2, NEMP1, NEMP2, NENF, NFE2L1, NHSL1, NIN, NIPAL2, NLGN4X, NLK, NNT, NOC3L, NPAT, NPHP4, NRAS, NRCAM, NRDC, NRG3,
NRIP1, NRN1, NSD2, NSF, NT5DC1, NT5E, NUCB2, NUCKS1, NUDT19, NUDT21, NUDT3, NUDT4, NUDT5, NUDT7, NUF2, NUGGC, NUP107, NUP155, NUP205, NUP210, NUP50, NUP85, NUP88, NUP93, NUSAP1,
NUTF2, NXT2, OAS3, OGFRL1, OPN3, ORC3, ORC6, OSBPL11, OXCT1, P2RY10, PA2G4, PABIR1, PACSIN1, PAFAH1B1, PAG1, PAICS, PALB2, PANK1, PAPOLA, PAPSS1, PAQR3, PARK7, PARN, PARP1, PARP15,
PARP2, PARP8, PARP9, PAWR, PAXIP1, PBRM1, PCBD2, PCDHA6, PCDHGB2, PCDHGC4, PCED1B, PCF11, PCGF5, PCK2, PCLAF, PCMT1, PCNA, PCNT, PDCD10, PDE7A, PDHA1, PDS5A, PDSS2, PENK, PER3,
PGGT1B, PHACTR1, PHF20L1, PHF5A, PHGDH, PHLDB2, PHLPP1, PI4K2A, PI4K2B, PI4KA, PICALM, PICK1, PIGK, PIK3AP1, PIK3CA, PIP4K2A, PIP4P1, PIP5K1B, PKIA, PKIG, PKN1, PLAA, PLAC8, PLCB4, PLCG2,
PLEK, PLEKHF2, PLGRKT, PLIN4, PLK4, PLRG1, PLSCR1, PM20D2, PMEPA1, PMVK, PNN, PNPLA4, PNPLA8, POC1A, POLA1, POLA2, POLD3, POLE, POLK, POLR1A, POLR3K, POU2AF1, PPCDC, PPIA, PPM1G,
PPM1K, PPP1CB, PPP1CC, PPP2CA, PPP3CA, PPP3CB, PPP4R1, PRICKLE1, PRICKLE2, PRIM1, PRIM2, PRKACB, PRKCA, PRKCB, PRKCH, PRKD2, PRKD3, PRKDC, PRL, PRNP, PRPF3, PRPF38B, PRPF40A, PRPS2, PRR11,
PRR29, PRUNE2, PSAT1, PSD3, PSIP1, PSMA4, PSMA7, PSMB2, PSMC3, PSMC3IP, PSMC5, PSMD1, PSMD14, PSMD2, PSME2, PSME3IP1, PSRC1, PTBP3, PTEN, PTGER4, PTP4A2, PTPN14, PTPN22, PTPN6, PTPN7,
PTPRB, PTPRD, PTPRR, PXMP2, PXMP4, PYGL, PYM1, PYROXD1, QSOX2, QTMAN, R3HCC1L, R3HDM1, R3HDM2, RAB27A, RAB31, RAB33B, RAB39B, RAB3IP, RABGAP1L, RABIF, RAD21, RAD51, RAD51AP1, RAD51D, RAD54L,
RALGAPA1, RALGPS1, RALGPS2, RANBP1, RAP1B, RAP1GDS1, RASGEF1B, RASGRP1, RB1, RBBP4, RBBP5, RBBP7, RBBP8, RBL1, RBM3, RBMX, RCBTB1, RCC1, RDH11, RECQL, REPS1, RFC3, RFC4, RFC5, RFWD3,
RFX2, RFX5, RGS16, RGS18, RGS2, RGS3, RHNO1, RHOBTB1, RHOH, RIGI, RIMKLB, RIMS3, RIOK3, RIPOR2, RMC1, RMI2, RNASEH2A, RNF144A, RNF19B, RNF2, RNGTT, RNPEP, RPA3, RPL22, RPL23,
RPL3, RPL37A, RPL4, RPL6, RPLP0, RPN2, RPP30, RPS12, RPS17, RPS6KC1, RRAD, RRM1, RRM2, RSAD2, RSU1, RTKN2, RUFY1, RUMY1, RUMY2, RUMY4, S100A6, S100PBP, S1PR2, S1PR3, SAAL1,
SAMHD1, SAMSN1, SAP130, SAP30L, SAXO6, SAYSD1, SCGB1D1, SCML4, SCN3A, SCPEP1, SCYL2, SDCCAG8, SEC11A, SEC22C, SEC62, SEL1L3, SEMA4A, SENP1, SEPHS1, SEPHS2, SEPSECS, SEPTIN11, SEPTIN7, SEPTIN8, SERPINI1,
SESN3, SETBP1, SFMBT1, SGCB, SGMS1, SGO1, SH2B2, SH2D2A, SH3D19, SH3GLB1, SH3KBP1, SH3RF1, SHCBP1, SHOC2, SIK3, SKA1, SKA2, SKA3, SKIC3, SKIL, SLAMF1, SLAMF6, SLBP, SLC12A2, SLC12A8,
SLC15A4, SLC16A7, SLC18B1, SLC25A12, SLC25A15, SLC25A21, SLC25A24, SLC25A3, SLC25A40, SLC25A5, SLC2A13, SLC35D1, SLC38A2, SLC39A11, SLC41A2, SLC46A3, SLC68A1, SLC6A3, SLC6A9, SLC71A2, SLC7A11, SLC7A3, SLC7A8, SLC9A7, SLCO3A1,
SLF1, SLF2, SLTM, SLX4IP, SMAD2, SMAP1, SMARCA5, SMC1A, SMC3, SMC4, SMC5, SMC6, SMIM10, SMIM14, SNRNP25, SNRNP40, SNTA1, SNTB1, SNTB2, SNX19, SNX20, SNX22, SNX24, SNX29, SOAT2,
SOBP, SORL1, SORT1, SP100, SP140, SP3, SPA17, SPACA9, SPAG1, SPAG16, SPC24, SPC25, SPDL1, SPIDR, SPNS1, SPOCK2, SPRING1, SPRY1, SPRY2, SREK1IP1, SRFBP1, SRGAP2, SRGAP2C, SRPK1, SRPRA,
SRSF1, SRSF10, SRSF8, SS18, SSBP2, SSR3, SSRP1, ST6GAL1, ST8SIA4, STAU2, STIL, STIM2, STK38, STK39, STK40, STMN1, STOX1, STRADB, STRBP, STT3A, STX7, STYK1, SUCLG2, SUGP2, SUPT16H,
SUSD1, SUSD6, SUV39H1, SUV39H2, SUZ12, SVIL, SWAP70, SYNE3, SYNGAP1, SYNJ2, SYNJ2BP, SYNPO, SYT1, SYT12, SYT16, TADA2A, TAF1B, TAF5, TAF5L, TAF8, TAF9B, TASOR, TAX1BP1, TBC1D5, TBL1X,
TBX20, TCEAL8, TCF19, TCL1A, TCTN1, TDG, TEC, TESC, TFDP1, TFRC, THAP5, THBS4, THSD1, TIAM1, TICRR, TIFA, TIGD2, TIMELESS, TIMM21, TK1, TLCD3A, TLDC2, TLE1, TLE4, TLN2,
TLR1, TLR10, TLR6, TLR7, TM6SF1, TM7SF3, TMED10, TMEM106C, TMEM135, TMEM154, TMEM156, TMEM216, TMEM229B, TMEM237, TMEM268, TMEM38A, TMPO, TMT1A, TMX4, TNFRSF17, TNFSF8, TNNT1, TNPO3, TOE1, TOP2A,
TOP2B, TOP3A, TOPBP1, TOR3A, TOX, TOX4, TPD52, TPK1, TPM3, TPR, TPST1, TRAK2, TRAPPC10, TRIB2, TRIM24, TRIM9, TSC22D1, TSEN15, TSPAN13, TTC39C, TTF2, TTI1, TTK, TUBA1A, TUBA1B,
TUNAR, TXNL4A, TYMS, UBA6, UBE2A, UBE2E1, UBE2E2, UBE2G1, UBE2J1, UBE2T, UBL4A, UBR5, UBR7, UBTF, UFD1, UGCG, UGGT1, UHRF1, ULK2, UNG, UPF3B, USP1, USP28, USP37, UST,
UVRAG, UXT, VAT1L, VBP1, VCL, VDR, VPREB3, VPS35, VPS35L, VTI1A, WAPL, WARS1, WASF1, WDHD1, WDR11, WDR17, WDR19, WDR48, WDR62, WDR7, WDR76, WDR77, WEE1, WSB2, WWOX,
XPOT, XRCC2, XRCC5, YARS1, YBX1, YEATS4, YIPF5, YWHAB, YWHAZ, ZBTB14, ZC3H12D, ZC3HC1, ZCCHC10, ZCRB1, ZDHHC11, ZDHHC13, ZDHHC14, ZDHHC2, ZDHHC20, ZGRF1, ZMYM1, ZMYM4, ZNF175, ZNF256, ZNF280D,
ZNF283, ZNF347, ZNF367, ZNF41, ZNF445, ZNF608, ZNF664, ZNF81, ZNF841, ZNF91, ZRANB3, ZSCAN12, ZSCAN30, ZWILCH, ZWINT

Down-regulated or lower (631):
SLC67A1, SLC27A1, TGFBR1, ANO6, NEIL2, CASS4, KREMEN1, ZMYND11, EMID1, RUSC2, TEX30, NECTIN2, MMP17, SERTAD1, USPL1, NDUFS4, PTPRU, PLCG1, HOMER2, SERPINB9, GAS2L3, ENGASE, LARP1B, BNIP3L, CPNE2,
ADAM9, PXDN, JAML, AKAP12, STX6, ARHGAP22, INAVA, COG7, DNAJC1, SDE2, APOL1, ENO2, POMT1, PSMD5, DOCK5, CASP10, SRGAP2, CRIPT, PARP14, MOB1B, ZNF512B, ERG, C1R, ITM2C, TNFRSF10D,
GOLGA8K, TRO, FGFR1, AGBL4, BID, GIPR, HSD17B14, PLPP6, PLTP, LRRC23, GYPC, SERPINB6, NOL6, GOLGA6L9, GUCY1A1, TBC1D8, ZNRF1, IFI35, CASP7, GOLGA8O, GNB4, ARHGEF3, MTMR9, RHOBTB3, RAB26,
PNPLA7, ZNF577, SH3BP2, CFAP119, TARBP1, MYO15B, MAGED4B, DENND6B, FHIP2A, ARPP21, GNPDA1, JADE3, PRKAB2, RBPJ, PUS7, ARHGEF7, ADGRD1, MAGI3, ZNF195, HIPK3, LRG1, ZNF550, ARHGEF25, ATAT1, ATF7IP2,
TMEM167B, NXN, GSTP1, PDGFRB, TPI1, METAP1, CALCOCO1, P4HA1, CHST10, TIMP1, STING1, APOL6, TTC19, LYSMD1, LXN, SMURF1, TMEM106A, ZDBF2, KIRREL2, ZFHX3, CILK1, ZNF337, ATRNL1, B9D1, ZNF395,
FLT3, SUN1, SLC75A1, PRKCI, CACHD1, P3H4, IVD, ZCCHC7, CAMK2D, TSPYL2, PTGS1, ZNF224, PBK, UAP1, SCAI, IZUMO4, KANK3, CSGALNACT2, DNAJB1, TNNT3, ZNF251, CFL2, ATP1B3, DCTN4, CALHM6,
SLC22A23, PDE6G, ZNF514, CEBPA, SHF, MAP9, TRPV1, LIMA1, KLHL28, FGD4, IQGAP2, GNAQ, OSR2, RNF149, PARVB, SRSF5, HELZ2, DOCK6, MMP11, TNFRSF10B, IER2, PCDH9, SQSTM1, TTYH2, RNASET2,
AP1S3, ACSL1, PYGB, ARHGAP9, RAB40B, ARRDC4, MNMIP1, TEF, DENND1C, SARDH, SLC25A36, MCL1, ZNF274, PRKCE, HILPDA, ZSCAN9, APOBEC3H, KLHL15, YOD1, MAP4K5, MVP, PTK2, SECISBP2L, EGR1, UNC13B,
ACVR2B, ZNF418, FYCO1, PLXNA1, ZNF528, CCDC33, ZNF836, SHPRH, RAG1, FKBP11, FEM1C, SULF2, SKIDA1, APLP2, RUBCNL, CD24, SORCS2, ERO1B, ZNF626, CERCAM, DOCK9, HSP90B1, DNMT3A, MYCBP2, AHDC1,
FA2H, NDRG1, DUSP6, DDHD2, SNAI1, RCN1, TUBB6, EXOC1, CFAP97D2, MED13L, CD47, PKN3, EIPR1, C20orf204, MLLT10, MTSS2, PRR36, SIDT1, DENND5A, MEIS3, RAG2, PTPRE, MCTP2, APLN, DCP2,
HOXA3, SMG8, SP8, CERK, STAMBPL1, RCOR2, FOCAD, IFT172, TBC1D4, GRK5, ERFE, ZSCAN25, SQOR, EEF1AKMT2, GSTM2, ZMAT3, PLIN2, FBXL5, CCL5, DNPEP, LMBRD1, COL5A1, TEKT5, ATL1, LIMS1,
IGFBP4, ANO1, ALDOC, ROPN1L, SHISAL2A, GSDME, TIE1, GSTM4, SERPINB1, JUN, TNF, EPAS1, RNF215, MRNIP, SYK, GRAPL, FAM8A1, WDR74, BTG3, SCD, SOD2, PPP1R3B, RAPGEF5, MPEG1, ADAMTSL2,
ANGPTL6, LAMC1, ATP10A, EPHB3, KAZALD1, ASAP2, CRYBG3, UXS1, CNTNAP1, TERT, CFAP46, BTN3A3, HSPA2, NLRP1, CDKN1C, CAMKK1, MT1X, NPPC, CASP8, HOXA10, ABCD4, RBM7, SVIP, MLH3, VAT1,
COX19, LGMN, SKAP2, BTN2A2, SDK2, FAN1, TGIF1, STARD10, WHRN, B4GALT6, DEPP1, TM9SF3, EIF4EBP3, RASAL1, CCDC121, IGFBP2, RUSF1, RNF216, OCRL, TAPT1, RTL8A, ZNF772, STAT6, SLC34A2, CD300A,
PLA2G15, SLC8B1, CISH, DUSP3, RUNX1, ZDHHC9, MAP3K20, RIN1, YPEL2, TBC1D2B, IGF2BP2, SOX4, KLHL2, CCS, PELI2, HEMK1, RESF1, YES1, CTSB, PTGER2, PIK3R6, C1GALT1C1, NPTX1, ZNF558, EXOC3,
GPR137B, PER1, MGAT5B, EGLN3, TOB1, S100A10, GBP1, HLX, HOXA9, GOLGA8A, BHLHE40, TBC1D15, LRIG1, CEP170, ID2, CMKLR2, TCAF2, ERMP1, RRAGB, NUP210L, NFIX, LPAR6, PDIA5, NIBAN2, BNIP3,
CHST11, TRAF3IP2, P4HA2, SPRY4, CCNJL, DDX17, PYGM, CD151, HS3ST3B1, KIF20B, LDLRAD3, GBGT1, HBEGF, ATP8B4, RHOC, CTPS2, CLEC11A, CREG1, PNCK, TRIM22, RAB3D, SGK1, MZB1, IRGM, MTUS2,
MAN2C1, OGFOD3, CD46, BTN3A1, STAT5A, TIAM2, METRN, NAA35, FOSB, ENO1, JMJD1C, TCF7L2, MEIS1, MAP4K2, GCC2, HDAC4, COL19A1, ZNRF3, THYN1, VPS26B, GADD45B, PLD6, FOXP1, IER5L, SAT2,
RC3H2, VEGFA, ISM1, EIF5A2, APMAP, PPP1R15A, FAM162A, ABLIM1, H6PD, GANC, HSPA5, COL9A2, SH3TC1, PSEN1, PRPF6, JCAD, PCTP, XBP1, SMIM3, ZBTB10, CD68, CCSAP, LTA, ARRB1, FKBP10,
RAB17, HERPUD1, ENTPD6, SORD, AACS, SPATA9, GALNT15, TTC38, SLC35F5, CORO1C, SUPT3H, RDX, TNFRSF13C, IRF1, NPHP3, CC2D2A, HSPA1A, HOXA11, XPO4, FGD5, GK5, CARD8, PKDREJ, ARMCX5, SLC11A2,
ABHD15, VANGL1, MPZL2, FUCA2, SLC6A8, ZFYVE9, KIF1B, HLA-DMA, C12orf76, CSRNP1, NGFR, FOS, CENPV, MDK, FLNB, DRC4, GPATCH2L, MCOLN2, STK17A, PRDM2, WDR45B, KBTBD11, SLC12A7, ZNF548, AMOTL1,
SLC45A4, HPS4, CPNE7, TCEAL1, OBSCN, NOTCH2, CST7, WSB1, CD33, REEP3, F2R, SLC2A3, BBS1, CTNNA1, ITPRID2, RAB4A, PPARA, FOSL2, KNDC1, P4HTM, ZNF440, GNA15, KDM5B, FGFRL1, PCGF3,
DUSP2, IL32, NHLRC4, PFKFB4, AGRN, IL3RA, CCN2, BCL11B, CD44, ANGPTL2, HTR1F, DDX24, TMEM8B, TSPAN31, LPCAT2, UNC13D, GALNT6, ASMTL, LMAN1, RHOU, FBXO9, STAMBP, GBP4, SCCPDH, GTF3C3,
SMAD6, GIMAP2, SMIM24, ZNF805, FTL, FAH, RCAN1, HSPA1B, DCAF4, PGK1, SH3BP4, TRPM2, EBPL, STRA6, LAIR1, CD99, PBDC1, HEATR6, DZIP1, OFD1, ZEB1, PNMA8C, ACSS1, POLL, CRTAC1,
VSIR, TPST2, ANO9, HTATIP2, NR4A1, TGFB1I1, UTS2R, PDE4D, MYO18B, CHST15, SNCB, PBX3, GOLGA8N, SPART, TLE3, HEXIM1, AFF1, CRELD1, ARID2, NLN, PIGU, UBXN10, ZNF362, PPFIA4, TNS1,
DIS3L, SLPI, HSPA6, EFR3B, IER5, MEX3A

Gene set: GSE94849 1 V 4 PINOMETOSTAT HUMAN
Study: GSE94849
